CRCGN013_HEPG2_24H:O22
Homo sapiens, Harmonizome dataset Carcinogenome Chemical Perturbation Carcinogenicity Signatures

(e)-3h-indol-3-ylidenemethanol 2.65 um perturbation at 24 h in HEPG2 (Carcinogenome)

Set type: small molecule perturbation
Association: gene-small molecule perturbation associations by differential expression of gene following small molecule perturbation
Measurement: gene expression by L1000 assay

Increased expression (18):
- TIAM1 (TIAM Rac1 associated GEF 1)
- NUDT9 (nudix hydrolase 9)
- CCNF (cyclin F)
- UBQLN2 (ubiquilin 2)
- HERC6 (HECT and RLD domain containing E3 ubiquitin protein ligase family member 6)
- CASP2 (caspase 2)
- CYCS (cytochrome c, somatic)
- GPER1 (G protein-coupled estrogen receptor 1)
- ABCC5 (ATP binding cassette subfamily C member 5)
- CBR3 (carbonyl reductase 3)
- LOC122526780 (uncharacterized LOC122526780)
- GATA3 (GATA binding protein 3)
- CLPX (caseinolytic mitochondrial matrix peptidase chaperone subunit X)
- ST3GAL5 (ST3 beta-galactoside alpha-2,3-sialyltransferase 5)
- KLHL9 (kelch like family member 9)
- SLC35A3 (solute carrier family 35 member A3)
- DYNLT3 (dynein light chain Tctex-type 3)
- PRR15L (proline rich 15 like)

Decreased expression (16):
- LDHD (lactate dehydrogenase D)
- ST6GALNAC2 (ST6 N-acetylgalactosaminide alpha-2,6-sialyltransferase 2)
- CCDC86 (coiled-coil domain containing 86)
- MAP7 (microtubule associated protein 7)
- TARBP1 (tRNA guanosine 2 -O-methyltransferase TARBP1)
- TNFRSF21 (TNF receptor superfamily member 21)
- VAT1 (vesicle amine transport 1)
- MRPS2 (mitochondrial ribosomal protein S2)
- DERA (deoxyribose-phosphate aldolase)
- TLCD3A (TLC domain containing 3A)
- FBXL12 (F-box and leucine rich repeat protein 12)
- SNX11 (sorting nexin 11)
- PAEP (progestagen associated endometrial protein)
- EXT1 (exostosin glycosyltransferase 1)
- TXLNG (taxilin gamma)
- ETS1 (ETS proto-oncogene 1, transcription factor)
